Organism: Mus musculus
Source: Enrichr library RNAseq Automatic GEO Signatures Mouse
Set type: genes differentially expressed between conditions of a GEO RNA-seq study

Up-regulated or higher (250):
Abhd14b, Acot1, Acp3, Acta2, Actg2, Adamts19, Adcy6, Agap1, Alcam, Amigo2, Ammecr1, Anpep, Anxa6, Aoc3, Ap1s3, Aqp11, Arhgef25, Armcx2, Atp1b2, Atp2a3, Atp2b4, B4galt6, Bcl7a, Bcl9, Bcorl1,
Bhlhb9, C1s1, C3, Cacna1c, Cacng7, Calb1, Cap2, Cavin2, Cbx6, Ccdc80, Ccnd2, Cd24a, Cd74, Cdh1, Cdh11, Chd9, Cited4, Cldn3, Cldn7, Clip3, Cnn1, Cobl, Col16a1, Col1a1, Col3a1,
Col4a5, Col6a4, Cplx2, Creb3l1, Ctsd, Cttnbp2, Ctxn1, Cxcl12, Cyp1b1, Cyp39a1, Dact2, Dapp1, Dcxr, Ddah2, Ddx51, Dgat2, Dhrs4, Dio2, Dlx5, Dlx6, Dmpk, Dmrta1, Dpt, Dtx4, Ebf1,
Eda, Egflam, Ehf, Elmo3, Enpp3, Fam234b, Fut2, Fxyd1, Gas6, Gdf10, Gli1, Gnai1, Gpx7, Gstm1, Gsto1, Gxylt2, Hddc2, Hdc, Hoxb3, Hoxb7, Hoxb8, Htr1b, Ifitm2, Igfbp4, Igfbp5,
Il17rb, Inpp5f, Irag1, Islr, Itpr2, Jak2, Kcnab1, Kcnk1, Kcnn3, Kif5c, Lgr4, Lmod1, Lpar3, Lrig1, Ltbp4, Lurap1l, Lzts3, Mamdc2, Maob, Map2, Me3, Mecom, Mex3a, Miga1, Misp,
Mme, Mmp2, Msx1, Muc1, Myd88, Myh11, Myl9, Mylk, Naip6, Nck2, Nfic, Nkd1, Noxa1, Nrep, Nsmf, Nudt19, Ocln, Osr1, Osr2, P3h3, Pacsin3, Paqr5, Patz1, Pcdh18, Pced1b,
Pcp4, Pcp4l1, Pcx, Pcyt1b, Pde5a, Pde7a, Pgm5, Pid1, Pak1, Plat, Plekhs1, Plxnb2, Pof1b, Ppm1l, Ppp1r12b, Prob1, Prr15l, Ptch1, Ptprd, Ptpro, Pygm, Rabgap1l, Rac3, Rassf2, Raver2,
Rbm24, Rbms3, Rcn3, Rfng, Rgma, Rnf149, Rnf150, Robo1, Robo2, Rogdi, Ror2, Rspo1, Sall1, Sardh, Sbk1, Sbspon, Scara3, Sema3c, Sla, Serpina1e, Serpinf1, Sfrp2, Sgms2, Sh3bp4, Sh3pxd2b,
Shmt1, Slain1, Slc16a2, Slc1a1, Slc25a10, Slc39a4, Slc7a2, Slitrk3, Smad3, Smo, Sorcs2, Sorl1, Sort1, Sox12, Sox13, Sox17, Sparcl1, Spint2, Spns2, Spock2, Sptlc3, Srpx, Stx18, Sult1a1, Syn2,
Tagln, Tgfb1i1, Tgfbrap1, Thbs3, Tjp3, Tle1, Tmc4, Tmem100, Tmem132a, Tmem158, Tmem98, Tmod2, Tspan1, Tspan11, Tspan7, Ucp2, Vangl2, Wdr6, Wfdc2, Xpnpep2, Zfp354c, Zfp467, Zfp503, Zfp532, Zfpm2

Down-regulated or lower (250):
Pdpn, Mdm2, Avil, Edem1, Sptssa, Gramd1b, Ctla2b, Klf4, Sorbs1, Rnf19a, Rap1b, Tnfaip2, Gm6325, Gpx3, Tax1bp1, Wipf3, Runx1, Rassf8, Ppp1r15a, Adam19, Anxa3, Gzmb, Gsn, Egln3, Add3,
Gja1, Icam1, Atp6v1h, Rbms1, Eva1c, Srgn, Tmem150a, Cdh5, Nampt, Epas1, Fgfr1, Snx9, Fam76a, Plekho1, Pi4k2b, Gucy1b1, Rhoq, Nin, Itgb3, Shb, Ada, Creb3l2, Bach1, B3galnt1, Plekha7,
Arl4d, Plpbp, P4hb, Cxcl14, Zbtb7c, Tspan9, Dmkn, Tnfrsf11b, Spp1, Smad9, Lrrc20, Itga5, Serpinb6a, Uggt1, Ldlr, Plac8, Dbi, Adgrg3, Dcbld2, Fstl1, Dut, Rhoc, Map7d2, Angpt2, Kif21b,
Ugcg, Il2rb, Fdps, Maff, Camk2d, Tinagl1, Samhd1, Prf1, Lbp, Cd2ap, Cdh3, Rras2, Iqsec1, E2f8, C1qtnf1, Lmcd1, Ccdc93, Pvr, Cdkn1a, Psd4, Nccrp1, Htra3, Gzmc, Rrm2, Atp11a,
Eif4ebp1, Sema3e, Vps26a, Stat1, Gatm, Slc43a3, Spire1, Gzmd, Hand2, Serpine1, Fads3, Cblb, Spsb1, Mitf, Igsf11, Itpk1, Fam162a, Aoc1, Plod2, Slco5a1, Ctdspl, Msmo1, Glipr1, Kalrn, Ostf1,
Emilin2, Arl4a, Eomes, Mlph, Usp1, Gab2, Pfkp, GM10040, Pim1, Srd5a1, Adamts2, Sbsn, Got1, Il6ra, Gzmf, Peds1, Clic4, Abcc5, Arpc2, Ctsl, Net1, Serpinb9b, Smoc2, Ppp1r13b, Itga1,
Thsd7a, Adm, Slc2a1, Jade1, Vasn, Sptlc2, Ctnnal1, Nipal1, Ampd3, B4galt5, Fnip2, Dock8, Tnfrsf12a, Snx7, Masp1, Txn1, Cryab, Havcr2, Jcad, Nedd9, Apmap, Sorbs2, Plac9, Dsc2, Slc6a8,
Ahnak2, Nabp1, Parm1, Vgll3, Atp8b2, Medag, Il2rg, Chmp2b, Sema6d, Dtna, Sphk1, Errfi1, Arhgdib, Kdsr, Krt80, Calu, Itgav, Adam8, Gas7, Nectin1, Cd244a, Ror1, Cited2, Btbd3, Crim1,
Ctsk, Gata3, Gatad1, Ly6a, Stx11, A2m, Nars1, Ankrd44, Xdh, Prnp, Taldo1, Sav1, Pakap, Arrdc4, Phldb2, Slc41a2, Padi2, Procr, Lama5, Tgfb2, Tead4, Pxk, Lgals3, Ehd3, Limk1,
Bhlhe40, Itgbl1, Rrm1, Rai14, Sptlc1, Slc38a1, Mustn1, Plekho2, Kctd9, Slc35e3, Des, Man2a1, Sez6l, Pgk1, Myof, Lamp1, Fndc3a, Plpp1, Aif1l, Dixdc1, Pla2r1, Ggt1, Insig1, Npc2, Tnfrsf9

Gene list: Age-Associated Changes Uterus Decidua GSE98901 5
Study: GSE98901
